Organism: Homo sapiens
Source: Enrichr library RNAseq Automatic GEO Signatures Human
Set type: genes differentially expressed between conditions of a GEO RNA-seq study

Up-regulated or higher (250):
THBS1, RIBC2, TSPAN15, TSPAN3, XCL1, MCUB, TNFSF15, RBMY1J, CEACAM20, DUSP5, SYTL5, NLRP1, NBPF1, RPS27A, IL17RE, RPL17-C18orf32, LY6D, PTENP1, DKK1, ETV5, RPS29, PARP6, TRIB2, ADORA2A, ROR1,
PZP, LAMC2, NEURL1, FPR3, IGFBP3, OSBPL9, HLA-DQB1, RASSF6, TBC1D3E, OR7E28P, CASP4, ETS2, UQCC1, SIX2, RPL23AP45, GPRC5A, ARGLU1, MMP20, SPINK5, RFX3, ETV4, LEF1, CCNJ, CREB3L1, LHFPL2,
CHST3, GS1-259H13.13, FRMD6, SKIL, MMP10, KCNS3, ANTXR2, HSD17B11, OVGP1, NAMPTP1, TUBAL3, ATP1B1, HOXA13, TRERF1, SFN, DNAJA4, PDE8B, S100A10, MATN2, ABCC3, PTPN13, CADPS2, TSPAN12, AC240274.1, SCNN1A,
OAT, FRAS1, RAI2, CYP4F12, RAP2C, LANCL3, ITGB6, MAGEC1, SLC35D1, SP140L, SLC2A10, PPP1R1B, TIA1, HOPX, DHX40P1, NUCB2, SH3GL2, TMEM150C, SLITRK6, RPL9, XK, SRGAP3, GALNT7, SPOCK1, TBC1D3D,
STK26, LNX1, SYTL2, HUNK, ZNF585A, ARL4A, FGF12, ASAP3, MT1E, CPLX3, UST, SLC35A1, LMO7, NCOA7, MBNL3, CNTN5, ZNF655, CLPTM1, BICC1, PXMP4, NET1, ZNF725P, TCIM, DSCR4, GALNTL6,
COX6C, ARHGEF38, ASAP2, ARMCX2, ZNF615, MST1R, CCDC74B, TSPAN1, SNCA, HSD17B12, ITGB1P1, CCDC85A, ANXA2, SLC12A2, GSTM4, NPTN, PTPRK, GLS, NIPAL2, CEACAM22P, SLC44A4, HLA-DQA1, NBEA, SMOC1, EPHA2,
RPL7P16, DUSP6, LAMB1, ATOH8, RANGRF, DAPL1, CERK, NME4, EYA4, TFAP2A, SCARA5, TACSTD2, SPTSSB, FUNDC1, ALDH1L2, PLEKHF2, REG4, APCDD1, CYBRD1, TNC, KRT80, TMC5, LRATD1, OSBPL7, PLAAT3,
ALDH7A1, EZR, TSPYL5, AFTPH, ZNF226, DCAF4L2, SEM1, SPESP1, BIRC3, KLF4, VSTM5, ADIRF, FZD4, MAST2, DAZ1, CYP4F8, RGL3, MYOF, SCGB1D2, MISP, IGFBP1, ZNF594, CHD5, HLA-DRA, PRSS3,
TMEM50A, DPY19L1, KCNK15, SYK, SERPINI1, SIRPA, LMAN1L, BAZ2B, LXN, ROBO1, OSBPL10, PARD3, MECOM, ALK, PAK6, TMTC1, STARD10, SPTBN1, KCNN4, SLC6A20, RAP1GAP, GALK2, SMIM22, ZNF630, PKIB,
COG5, CDX2, KRT19, ESRP1, DAZ4, PTH, MMP1, TMEM45B, AHR, SLC7A5, TMEM216, PALMD, TIMP1, EML6, INHBA, RNF19A, GPD1L, SDC2, ACP3, RNF152, HOXC11, SP6, LIN7A, PPT1, PRSS23

Down-regulated or lower (249):
ABC13-47488600E17.1, ABCD1, ABHD2, AC133551.1, ACOT2, ADAM1A, ADAMTS1, ADAMTS17, ADGRL1, AGTRAP, ALDH1A3, ALDH3B2, ALX4, ANKRD65, ANKS6, ANXA6, AP3S2, APBA2, AR, ARHGEF26, ASH2L, BAIAP2, BARD1, BDH1, BIN1,
BMX, BSCL2, BTG1, BUB1B, C1orf116, C21orf58, CADM1, CALD1, CBS, CDCA2, CDCA3, CDCA8, CDK1, CDK2AP2, CENPF, CH507-254M2.6, CIP2A, CLEC11A, CMBL, CNOT7, COL18A1, COL6A1, COTL1, CPNE3, CPT1A,
CYP2C18, CYP2C9, DBN1, DCAF6, DDIAS, DDX43, DEF6, DGKB, DHCR24, DHFR, DNAJC15, DOT1L, DSC2, DSEL, DSG1, DSG2, DUSP23, DUXAP9, ECHDC3, EFS, EGFL7, EIF4EBP2, EIF4EBP3, ELK4, ENDOD1,
EPHA6, ERCC6L, ESCO2, FANCD2, FBXL7, FEN1, FERMT1, FGFRL1, FLNA, GAGE1, GAGE12F, GAGE12G, GINS1, GINS4, GNG5, GRIN3A, GRK1, HMGN2P46, HPR, HSD3B7, HSPA12A, HYCC1, IGSF9, IGSF9B, IMPA2,
INTS1, IRX2-DT, JAG2, JAKMIP1, JMJD8, KCNMA1, KCNN2, KIFAP3, LDAH, LDHB, LDOC1, LMNB1, LRRC58, MAL2, MCM10, MCM2, MELK, MICU3, MOCS1, MPP2, MPV17L, MSH2, MSN, MSX2, MTCL2,
MTND4P20, MYBL2, MYO5BP2, MYO6, NAA50, NACC1, NAP1L2, NAP1L3, NBEAP1, NCAPG, NDN, NDRG2, NEFL, NGEF, NLRP2, NUDT16, NUDT16L2P, NUDT3, NUDT7, OAS3, OGFRL1, OLFM1, OSBPL3, PACS1, PALLD,
PARPBP, PBK, PER3, PEX10, PIGM, PIK3CB, PIK3CD, PIMREG, PLA1A, PLCL2, PLK1, PPFIA2, PRIMA1, PTPRG, PTPRM, PTPRR, RAB32, RAD51AP1, RASSF3, RDH11, REEP6, RGS14, RIC3, RIMKLB, RIPOR1,
RP11-1070B7.2, RP11-1070B7.3, RP11-1081M5.3, RP11-1275J23.3, RP11-1415C14.4, RP11-341B24.3, RP11-497H16.8, RP11-555K2.2, RP11-566K19.8, RP11-572P18.1, RP11-603J24.9, RP11-619A10.1, RP11-744K17.8, RP11-810K23.9, RPL10L, RPL9P8, RUVBL1, SACK1D, SBNO2, SENP2, SGTA, SLC16A14, SLC22A2, SLC27A4, SLC45A3,
SMIM10L2B, SORD, SPAG5, SPATA18, SRD5A3, SSRP1, ST6GALNAC4, STK33, STX2, SYT4, TACC3, TAGLN2, TBC1D1, TBC1D3L, THNSL2, THRB, TIMMDC1, TK1, TMBIM1, TMEM52, TMEM97, TMPO, TNNI1, TP53TG3F, TRIM28,
TRIP13, TTC3P1, TTLL12, TTYH2, TUB, TUBA1B, TUBA4A, UBE4B, UGT2B15, UGT2B17, UHMK1, UNKL, VWA1, VWF, ZBTB37, ZC4H2, ZNF135, ZNF204P, ZNF334, ZNF367, ZNF462, ZNF618, ZNF714, ZNF717

Gene set: Identifies Androgen Receptor-Regulated Prostate GSE110903 4
Study: GSE110903
